Brimonidine_SW 1088
Homo sapiens, Harmonizome dataset Tahoe Therapeutics Tahoe 100M Perturbation Atlas

Brimonidine perturbation in SW 1088 cell line (Tahoe Therapeutics)

Set type: drug perturbation
Association: gene-drug perturbation associations by differential expression of gene following drug perturbation
Measurement: gene expression by RNA-seq

Increased expression (100):
- ERRFI1 (ERBB receptor feedback inhibitor 1)
- ELL2 (elongation factor for RNA polymerase II 2)
- FAM13A (family with sequence similarity 13 member A)
- TENT5A (terminal nucleotidyltransferase 5A)
- NDRG1 (N-myc downstream regulated 1)
- NRXN3 (neurexin 3)
- POLR2A (RNA polymerase II subunit A)
- NAMPT (nicotinamide phosphoribosyltransferase)
- MMAB (metabolism of cobalamin associated B)
- AVL9 (AVL9 cell migration associated)
- ZCCHC7 (zinc finger CCHC-type containing 7)
- ESYT2 (extended synaptotagmin 2)
- EDIL3 (EGF like and discoidin domains 3)
- PIAS1 (protein inhibitor of activated STAT 1)
- MARCHF6 (membrane associated ring-CH-type finger 6)
- UBA6 (ubiquitin like modifier activating enzyme 6)
- HNRNPC (heterogeneous nuclear ribonucleoprotein C)
- SLC2A3 (solute carrier family 2 member 3)
- WSB1 (WD repeat and SOCS box containing 1)
- MAP4K4 (mitogen-activated protein kinase kinase kinase kinase 4)
- RAB8B (RAB8B, member RAS oncogene family)
- SGCE (sarcoglycan epsilon)
- INSIG2 (insulin induced gene 2)
- COG6 (component of oligomeric golgi complex 6)
- VMP1 (vacuole membrane protein 1)
- PRKRIP1 (PRKR interacting protein 1)
- HIVEP2 (HIVEP zinc finger 2)
- BHLHE40 (basic helix-loop-helix family member e40)
- PTN (pleiotrophin)
- RNF145 (ring finger protein 145)
- TOP2A (DNA topoisomerase II alpha)
- UGCG (UDP-glucose ceramide glucosyltransferase)
- GPBP1 (GC-rich promoter binding protein 1)
- C1D (C1D nuclear receptor corepressor)
- BACE2 (beta-secretase 2)
- TMEM165 (transmembrane protein 165)
- RNF24 (ring finger protein 24)
- ARRDC3 (arrestin domain containing 3)
- AKAP9 (A-kinase anchoring protein 9)
- HIF1A (hypoxia inducible factor 1 subunit alpha)
- BNIP3L (BCL2 interacting protein 3 like)
- USP3 (ubiquitin specific peptidase 3)
- ITCH (itchy E3 ubiquitin protein ligase)
- WDR26 (WD repeat domain 26)
- WASHC4 (WASH complex subunit 4)
- BET1 (Bet1 golgi vesicular membrane trafficking protein)
- CYLD (CYLD lysine 63 deubiquitinase)
- ITPR3 (inositol 1,4,5-trisphosphate receptor type 3)
- COG5 (component of oligomeric golgi complex 5)
- BNIP3 (BCL2 interacting protein 3)
- TTC3 (tetratricopeptide repeat domain 3)
- MT1X (metallothionein 1X)
- CD109 (CD109 molecule)
- MAP3K2 (mitogen-activated protein kinase kinase kinase 2)
- YTHDC1 (YTH N6-methyladenosine RNA binding protein C1)
- TBC1D23 (TBC1 domain family member 23)
- NR3C1 (nuclear receptor subfamily 3 group C member 1)
- TNKS (tankyrase)
- ELP2 (elongator acetyltransferase complex subunit 2)
- PAG1 (phosphoprotein membrane anchor with glycosphingolipid microdomains 1)
- OPTN (optineurin)
- MBD5 (methyl-CpG binding domain protein 5)
- ANKRD36 (ankyrin repeat domain 36)
- RNF169 (ring finger protein 169)
- ABL1 (ABL proto-oncogene 1, non-receptor tyrosine kinase)
- UBN2 (ubinuclein 2)
- ANKHD1 (ankyrin repeat and KH domain containing 1)
- FMNL2 (formin like 2)
- GOLGA4 (golgin A4)
- ARHGAP35 (Rho GTPase activating protein 35)
- FEM1C (fem-1 homolog C)
- BLTP1 (bridge-like lipid transfer protein family member 1)
- OGT (O-linked N-acetylglucosamine (GlcNAc) transferase)
- CREB3L2 (cAMP responsive element binding protein 3 like 2)
- DENND5A (DENN domain containing 5A)
- LEPROT (leptin receptor overlapping transcript)
- TMF1 (TATA element modulatory factor 1)
- FAM13B (family with sequence similarity 13 member B)
- NT5C3A (5'-nucleotidase, cytosolic IIIA)
- ZNF148 (zinc finger protein 148)
- ASCC3 (activating signal cointegrator 1 complex subunit 3)
- ZNF638 (zinc finger protein 638)
- NCOR2 (nuclear receptor corepressor 2)
- DDX1 (DEAD-box helicase 1)
- SLC25A37 (solute carrier family 25 member 37)
- SHB (SH2 domain containing adaptor protein B)
- SMYD3 (SET and MYND domain containing 3)
- CLEC1B (C-type lectin domain family 1 member B)
- CXCL3 (C-X-C motif chemokine ligand 3)
- CPAP (centrosome assembly and centriole elongation protein)
- SPRED2 (sprouty related EVH1 domain containing 2)
- GOLPH3 (golgi phosphoprotein 3)
- HELZ (helicase with zinc finger)
- PTPN12 (protein tyrosine phosphatase non-receptor type 12)
- BIRC3 (baculoviral IAP repeat containing 3)
- NPEPPS (aminopeptidase puromycin sensitive)
- TGFB1 (transforming growth factor beta 1)
- STK17B (serine/threonine kinase 17b)
- MORF4L2 (mortality factor 4 like 2)
- ARFGEF2 (ARF guanine nucleotide exchange factor 2)

Decreased expression (100):
- VIM (vimentin)
- COL6A3 (collagen type VI alpha 3 chain)
- TGFBI (transforming growth factor beta induced)
- HSPA5 (heat shock protein family A (Hsp70) member 5)
- FN1 (fibronectin 1)
- SERPINE2 (serpin family E member 2)
- TMSB10 (thymosin beta 10)
- TIMP3 (TIMP metallopeptidase inhibitor 3)
- IGFBP3 (insulin like growth factor binding protein 3)
- ANXA2 (annexin A2)
- B2M (beta-2-microglobulin)
- ACTG1 (actin gamma 1)
- MAP1B (microtubule associated protein 1B)
- FTL (ferritin light chain)
- PTMA (prothymosin alpha)
- GAPDH (glyceraldehyde-3-phosphate dehydrogenase)
- VCL (vinculin)
- POTEF (POTE ankyrin domain family member F)
- CDH13 (cadherin 13)
- CALU (calumenin)
- PRSS23 (serine protease 23)
- CALD1 (caldesmon 1)
- ENO1 (enolase 1)
- TPM4 (tropomyosin 4)
- COL6A1 (collagen type VI alpha 1 chain)
- TRIO (trio Rho guanine nucleotide exchange factor)
- COL6A2 (collagen type VI alpha 2 chain)
- HLA-B (major histocompatibility complex, class I, B)
- COL1A1 (collagen type I alpha 1 chain)
- DCBLD2 (discoidin, CUB and LCCL domain containing 2)
- STC1 (stanniocalcin 1)
- RAI14 (retinoic acid induced 14)
- LOX (lysyl oxidase)
- PSD3 (pleckstrin and Sec7 domain containing 3)
- EXT1 (exostosin glycosyltransferase 1)
- RPS8 (ribosomal protein S8)
- ROBO1 (roundabout guidance receptor 1)
- COL1A2 (collagen type I alpha 2 chain)
- CYP1B1 (cytochrome P450 family 1 subfamily B member 1)
- COL5A1 (collagen type V alpha 1 chain)
- CD44 (CD44 molecule (IN blood group))
- AKAP12 (A-kinase anchoring protein 12)
- RPL35A (ribosomal protein L35a)
- ITGA2 (integrin subunit alpha 2)
- TNNC1 (troponin C1, slow skeletal and cardiac type)
- KTN1 (kinectin 1)
- PHACTR4 (phosphatase and actin regulator 4)
- MAP4 (microtubule associated protein 4)
- TMEM158 (transmembrane protein 158)
- TPT1 (tumor protein, translationally-controlled 1)
- ZC3HAV1 (zinc finger CCCH-type containing, antiviral 1)
- PTPRK (protein tyrosine phosphatase receptor type K)
- SLC2A1 (solute carrier family 2 member 1)
- RPL11 (ribosomal protein L11)
- COL7A1 (collagen type VII alpha 1 chain)
- TMSB4X (thymosin beta 4 X-linked)
- CLTC (clathrin heavy chain)
- LOXL2 (lysyl oxidase like 2)
- F3 (coagulation factor III, tissue factor)
- KYNU (kynureninase)
- HIPK2 (homeodomain interacting protein kinase 2)
- FNDC3B (fibronectin type III domain containing 3B)
- MYO10 (myosin X)
- ROS1 (ROS proto-oncogene 1, receptor tyrosine kinase)
- LAMC1 (laminin subunit gamma 1)
- TAX1BP1 (Tax1 binding protein 1)
- P4HB (prolyl 4-hydroxylase subunit beta)
- MARCKS (myristoylated alanine rich protein kinase C substrate)
- RPL15 (ribosomal protein L15)
- RPLP1 (ribosomal protein lateral stalk subunit P1)
- S100A10 (S100 calcium binding protein A10)
- SRPK2 (SRSF protein kinase 2)
- MICAL2 (microtubule associated monooxygenase, calponin and LIM domain containing 2)
- CTSB (cathepsin B)
- SEMA3A (semaphorin 3A)
- KMT2C (lysine methyltransferase 2C)
- USP34 (ubiquitin specific peptidase 34)
- HNRNPA2B1 (heterogeneous nuclear ribonucleoprotein A2/B1)
- CDK6 (cyclin dependent kinase 6)
- SLC38A2 (solute carrier family 38 member 2)
- CDK13 (cyclin dependent kinase 13)
- NAV1 (neuron navigator 1)
- RASAL2 (RAS protein activator like 2)
- MICAL3 (microtubule associated monooxygenase, calponin and LIM domain containing 3)
- THBS1 (thrombospondin 1)
- UBC (ubiquitin C)
- HLA-C (major histocompatibility complex, class I, C)
- RPL34 (ribosomal protein L34)
- IMMP2L (inner mitochondrial membrane peptidase subunit 2)
- HSP90AB1 (heat shock protein 90 alpha family class B member 1)
- TNS3 (tensin 3)
- MYOF (myoferlin)
- HMGB1 (high mobility group box 1)
- LAMB1 (laminin subunit beta 1)
- CKAP4 (cytoskeleton associated protein 4)
- FAT1 (FAT atypical cadherin 1)
- KAZN (kazrin, periplakin interacting protein)
- PDIA6 (protein disulfide isomerase family A member 6)
- TOMM7 (translocase of outer mitochondrial membrane 7)
- YWHAB (tyrosine 3-monooxygenase/tryptophan 5-monooxygenase activation protein beta)
